# GRHL2 KD MOUSE GSE40729 CREEDSID GENE 2534 UP

Organism: Mus musculus (genes given as human orthologs)
Source: ChEA3 benchmark signatures
Content: genes that go up after a single transcription factor is knocked out, knocked down or overexpressed (GEO study)

Genes (198):
KIF2C, AQP1, ARMCX2, B4GALNT2, RDM1, PSMB8, SULF2, TBC1D4, KBTBD8, ENPP2, HGF, RNF130, CDS1, TIMP1, KRTDAP, SNORD55, C6, STARD3NL, LIPF, EFHD1, PHLDA2, NUPR1, ATP6V1C2, NRP1, SNORA20,
ATF5, DNAJC15, PFDN5, FREM1, JPH1, DHRS7, GKN2, IFIT1, ADGRD1, STC1, NGRN, CBR3, TTC39C, SLC26A9, PPIL6, SNORD38A, CHCHD1, PLA2G7, SNORD8, ZBP1, SERINC4, RNF182, TMEM176A, RPS17, RAD51,
LGALS1, LGR5, SNORD15A, HPGDS, CHST1, EIF4E3, CMAHP, PLEKHG1, THEMIS, IRF9, ZC3H8, SLC24A4, CYB5R2, ADAMTS3, TIMCC, PTN, SCGB3A1, PTHLH, CTH, FAT2, CD80, IAH1, CYRIA, RALYL, SNORA69,
GBP2, TEK, KCNN4, NOP14, GATM, FAM171B, KCNE3, IL24, TSHR, HSPH1, ANK2, CHCHD10, SLC5A3, ARNT2, IFI27, MTFR2, GADD45A, LCN2, SNORA2C, RNU12, PIWIL4, FMNL2, SAA3P, CIMAP1C, FABP4,
HECTD2, COX6A2, PPBP, NOD1, RNF217, EDARADD, SNORA65, GPR141, NAPSA, POPDC2, SPP1, PCDH18, DHRS3, ADD3, B3GALT5, MOXD2P, RRP15, FAM185A, HDDC2, CNTNAP2, RSL24D1, IFI44, MRPS6, PRR15, ST8SIA6,
ACP3, NAALADL2, PRKD1, ATP1B2, NCAM1, SNORA33, XAF1, PDE7B, TRIB3, RSAD2, IFITM1, SOX9, TSPAN7, CAVIN2, NFATC1, CD36, SLC6A13, SPRY4, HAGH, DHRS9, STC2, ADAMTS6, NPPB, ABCG2, KCNH1,
TSC22D3, IFITM3, FGF2, SNORD15B, ETV5, MR1, FABP2, F5, FZD6, IRF7, NUF2, PDE5A, IRGM, GHR, ALDH1L1, SNORD42B, TIMM10, PENK, TMEM176B, TLCD4, MEIS2, TDRKH, ZBED5, ACTR3B, IFNA2,
TMEM100, CHCHD7, BCHE, RTP4, DMKN, TCP11L2, BEX1, JAM2, HUNK, SEL1L3, GALNTL5, SLC9A2, NPC1, KAT8, RAPGEF5, DOCK4, ROS1, DCN, NKAIN1, GABRP, STOM, DGKH, CSF1
